# CPC014 MCF7 6H-t5323840-10.0

Organism: Homo sapiens
Source: Enrichr library LINCS L1000 Chem Pert
Set type: genes differentially expressed after treatment with a drug or compound
Resource: https://clue.io/

Up-regulated or higher (27):
- ABAT (4-aminobutyrate aminotransferase)
- ABCA1 (ATP binding cassette subfamily A member 1)
- ALDOB (aldolase, fructose-bisphosphate B)
- AMT (aminomethyltransferase)
- ANKRD12 (ankyrin repeat domain 12)
- APBB2 (amyloid beta precursor protein binding family B member 2)
- ASGR2 (asialoglycoprotein receptor 2)
- C1orf56 (chromosome 1 open reading frame 56)
- C6orf62 (chromosome 6 open reading frame 62)
- CASKIN2 (CASK interacting protein 2)
- CDHR1 (cadherin related family member 1)
- CRBN (cereblon)
- DTL (denticleless E3 ubiquitin protein ligase adapter)
- EP300 (EP300 lysine acetyltransferase)
- ERLIN1 (ER lipid raft associated 1)
- FMO5 (flavin containing dimethylaniline monoxygenase 5)
- KCND3 (potassium voltage-gated channel subfamily D member 3)
- LOC100170939
- LOXL1 (lysyl oxidase like 1)
- MBNL2 (muscleblind like splicing regulator 2)
- METTL4 (methyltransferase 4, N6-adenosine)
- NOC2L (NOC2 like nucleolar associated transcriptional repressor)
- PKP3 (plakophilin 3)
- PTK2B (protein tyrosine kinase 2 beta)
- RPAP1 (RNA polymerase II associated protein 1)
- SYNGR3 (synaptogyrin 3)
- TMEM258 (transmembrane protein 258)

Down-regulated or lower (9):
AKAP13 ALPK1 ASIC2 FUBP1 HESX1 MNAT1 PPIL2 TMEM97 TRIM13
